pirinixic acid-481
Homo sapiens, Harmonizome dataset CMAP Signatures of Differentially Expressed Genes for Small Molecules

Set type: small molecule perturbation
Association: gene-small molecule associations by differential expression of gene following small molecule perturbation
Measurement: gene expression by microarray

Increased expression (97):
ABCB6, ACAA2, ADAMTS5, ADARB1, AEN, ANGPTL4, B3GNT3, CAMK2A, CCHCR1, CD70, CLDN15, COQ7, CYP2D6, DRD2, ELF4, ELL, ERCC1, FABP4, FLOT1, FXR2, GABBR2, GAD2, GK3, GP2, GPR107,
GPR3, GUCA1B, GYPB, HPX, ITGB3, JPT2, KBTBD4, KIF1C, KLK13, KLK3, KRI1, LDLRAP1, LOC100131510, LPIN1, LUZP4, MAN1B1, MAST2, MICALL1, MMP17, MMP3, MON1B, MST1, MTMR10, MUC2, MYL10,
NADK, NCR2, NFKBIL1, NMT1, NPHP4, NUDT2, NVL, ORC4, P2RX5, PAIP2B, PARM1, PDK2, PDZD7, PIEZO2, PIP5K1A, PLCL2, PLIN2, PMEL, PRKCD, PRND, RASAL1, RBM5, RGS14, RPRM, S100A12,
SETD4, SGSM3, SIRT3, SLC1A2, SLC22A7, SLC4A5, SLC9A5, SMAD6, SOCS1, SORBS3, STAT6, SYNGR1, SYNPO, TAF1C, TMPRSS5, TNFSF4, TNFSF8, TOB2, TOP3A, TRPC1, TSC22D3, VENTX

Decreased expression (97):
PRKRIP1, TBXT, FOLR2, OLFML2B, MT1M, CCN2, ATF7IP2, DYRK4, CAV3, FSCN3, POLD4, TSPAN32, ATXN8OS, IFIT1, SLC25A28, DOK3, AK5, CDC73, PGAP6, VEGFB, TUBA4B, NHERF2, NOL12, PCOLCE, SYT2,
BMPR1B, EFNA1, TMEM143, CACNA2D1, CPOX, C4BPA, SERPINH1, CLDN17, PCDHB6, COQ4, STXBP5L, DECR2, ABI3BP, MYH7, ERN2, ALG12, KIFAP3, CLEC4E, CSRNP3, ASIP, CHAT, TAF12, GUCY2D, CCL16, LOC440895,
SPANXC, LENEP, LINC00574, NCAPH, CRMP1, LRRC32, KIF23, KIAA0509, CHST7, NPIPB15, PLA2G10, CD5, FCGRT, CYBA, HP1BP3, APBA1, ACOT9, PALMD, PODNL1, XYLT1, SLC35H1, FAIM, IFT22, CA11, CORO2B,
BRME1, ARRB2, TET3, LZTS3, CST2, WWC2, EFNA3, DHRS11, NAA80, HAAO, PPEF1, LINC01558, MMP8, ARHGAP5, KIR2DS1, TMEM209, IL18RAP, SLC66A3, RDH8, WLS, GDF3, OXT
